# CPC006 NCIH2073 6H-BRD-K15563106-177.6

Organism: Homo sapiens
Source: Enrichr library LINCS L1000 Chem Pert
Set type: genes differentially expressed after treatment with a drug or compound
Resource: https://clue.io/

Up-regulated or higher (79):
- ATP8B2 (ATPase phospholipid transporting 8B2)
- LINC03124 (long independently transcribed non-coding RNA 3124)
- SLC5A6 (solute carrier family 5 member 6)
- HNRNPUL2 (heterogeneous nuclear ribonucleoprotein U like 2)
- BTF3P11 (basic transcription factor 3 pseudogene 11)
- CASP1 (caspase 1)
- ITCH (itchy E3 ubiquitin protein ligase)
- TRIM13 (tripartite motif containing 13)
- DRG1 (developmentally regulated GTP binding protein 1)
- NPRL3 (NPR3 like, GATOR1 complex subunit)
- ART3 (ADP-ribosyltransferase 3 (inactive))
- ATP2A3 (ATPase sarcoplasmic/endoplasmic reticulum Ca2+ transporting 3)
- TRAPPC11 (trafficking protein particle complex subunit 11)
- CEP72 (centrosomal protein 72)
- KCNA2 (potassium voltage-gated channel subfamily A member 2)
- ZWILCH (zwilch kinetochore protein)
- ZSWIM1 (zinc finger SWIM-type containing 1)
- ZNF365 (zinc finger protein 365)
- NR2E3 (nuclear receptor subfamily 2 group E member 3)
- SOS2 (SOS Ras/Rho guanine nucleotide exchange factor 2)
- CDC14A (cell division cycle 14A)
- CLTA (clathrin light chain A)
- ATP6V1C1 (ATPase H+ transporting V1 subunit C1)
- ZKSCAN5 (zinc finger with KRAB and SCAN domains 5)
- KIF1C (kinesin family member 1C)
- AKR1C2 (aldo-keto reductase family 1 member C2)
- KPNB1 (karyopherin subunit beta 1)
- ALG8 (ALG8 alpha-1,3-glucosyltransferase)
- OR2B2 (olfactory receptor family 2 subfamily B member 2)
- ZNF783 (zinc finger protein 783)
- C5 (complement C5)
- DYNC2LI1 (dynein cytoplasmic 2 light intermediate chain 1)
- XK (X-linked Kx blood group antigen, Kell and VPS13A binding protein)
- SSBP2 (single stranded DNA binding protein 2)
- CAT (catalase)
- ZSCAN5A (zinc finger and SCAN domain containing 5A)
- PRPH (peripherin)
- ZNHIT2 (zinc finger HIT-type containing 2)
- ADH5 (alcohol dehydrogenase 5 (class III), chi polypeptide)
- COPS7A (COP9 signalosome subunit 7A)
- ERLIN1 (ER lipid raft associated 1)
- GM2A (ganglioside GM2 activator)
- TATDN2 (TatD DNase domain containing 2)
- RRAGA (Ras related GTP binding A)
- EDEM1 (ER degradation enhancing alpha-mannosidase like protein 1)
- GABBR1 (gamma-aminobutyric acid type B receptor subunit 1)
- PTGDR (prostaglandin D2 receptor)
- MAB21L1 (mab-21 like 1)
- B9D2 (B9 domain containing 2)
- INPP4A (inositol polyphosphate-4-phosphatase type I A)
- PTMA (prothymosin alpha)
- TCF12 (transcription factor 12)
- GP9 (glycoprotein IX platelet)
- DGAT1 (diacylglycerol O-acyltransferase 1)
- C2CD5 (C2 calcium dependent domain containing 5)
- DNAH3 (dynein axonemal heavy chain 3)
- ZNHIT6 (zinc finger HIT-type containing 6)
- DNMT3L (DNA methyltransferase 3 like)
- DNAJC6 (DnaJ heat shock protein family (Hsp40) member C6)
- JUN (Jun proto-oncogene, AP-1 transcription factor subunit)
- PTPRC (protein tyrosine phosphatase receptor type C)
- HTR3A (5-hydroxytryptamine receptor 3A)
- DOK4 (docking protein 4)
- CDC42EP1 (CDC42 effector protein 1)
- KIAA0753 (KIAA0753)
- GRID2 (glutamate ionotropic receptor delta type subunit 2)
- SNCA (synuclein alpha)
- IRF5 (interferon regulatory factor 5)
- CEP83 (centrosomal protein 83)
- HHLA1 (HHLA1 neighbor of OC90)
- BCKDK (branched chain keto acid dehydrogenase kinase)
- RETREG2 (reticulophagy regulator family member 2)
- CDKN1B (cyclin dependent kinase inhibitor 1B)
- APOE (apolipoprotein E)
- PTPRA (protein tyrosine phosphatase receptor type A)
- PVR (PVR cell adhesion molecule)
- EPOR (erythropoietin receptor)
- ADCK2 (aarF domain containing kinase 2)
- ARL2BP (ARF like GTPase 2 binding protein)

Down-regulated or lower (103):
- ABCA1 (ATP binding cassette subfamily A member 1)
- GRM1 (glutamate metabotropic receptor 1)
- INVS (inversin)
- AKR7A2 (aldo-keto reductase family 7 member A2)
- MAPRE3 (microtubule associated protein RP/EB family member 3)
- B3GALT1 (beta-1,3-galactosyltransferase 1)
- MPC2 (mitochondrial pyruvate carrier 2)
- ADA (adenosine deaminase)
- CUL4B (cullin 4B)
- HNF4A (hepatocyte nuclear factor 4 alpha)
- CRYZ (crystallin zeta)
- UGCG (UDP-glucose ceramide glucosyltransferase)
- ARNT2 (aryl hydrocarbon receptor nuclear translocator 2)
- EML3 (EMAP like 3)
- CDH4 (cadherin 4)
- ARMC9 (armadillo repeat containing 9)
- ADRA1A (adrenoceptor alpha 1A)
- HLF (HLF transcription factor, PAR bZIP family member)
- NUDT7 (nudix hydrolase 7)
- FHL1 (four and a half LIM domains 1)
- KAZALD1 (Kazal type serine peptidase inhibitor domain 1)
- ASGR2 (asialoglycoprotein receptor 2)
- ADM (adrenomedullin)
- ALOX5 (arachidonate 5-lipoxygenase)
- CENPC (centromere protein C)
- COPZ1 (coat protein complex I subunit zeta 1)
- RAE1 (ribonucleic acid export 1)
- SLC35F2 (solute carrier family 35 member F2)
- CEP97 (centrosomal protein 97)
- CLOCK (clock circadian regulator)
- CDK10 (cyclin dependent kinase 10)
- ACTL7A (actin like 7A)
- ABCC6 (ATP binding cassette subfamily C member 6)
- IL16 (interleukin 16)
- XBP1 (X-box binding protein 1)
- IREB2 (iron responsive element binding protein 2)
- CASP6 (caspase 6)
- HFE (homeostatic iron regulator)
- CYLD (CYLD lysine 63 deubiquitinase)
- HTRA1 (HtrA serine peptidase 1)
- DHRS9 (dehydrogenase/reductase 9)
- C11orf71 (chromosome 11 open reading frame 71)
- FKBP1A (FKBP prolyl isomerase 1A)
- GNG5 (G protein subunit gamma 5)
- EYA2 (EYA transcriptional coactivator and phosphatase 2)
- CRYGB (crystallin gamma B)
- LDB3 (LIM domain binding 3)
- NUP62 (nucleoporin 62)
- IGHM (immunoglobulin heavy constant mu)
- BNC2 (basonuclin zinc finger protein 2)
- FUBP1 (far upstream element binding protein 1)
- KRTAP9-9 (keratin associated protein 9-9)
- FKBP4 (FKBP prolyl isomerase 4)
- DDR1 (discoidin domain receptor tyrosine kinase 1)
- HESX1 (HESX homeobox 1)
- ZNF473 (zinc finger protein 473)
- ATP2B2 (ATPase plasma membrane Ca2+ transporting 2)
- BIRC3 (baculoviral IAP repeat containing 3)
- APOC1 (apolipoprotein C1)
- COCH (cochlin)
- HSPH1 (heat shock protein family H (Hsp110) member 1)
- ATP8B4 (ATPase phospholipid transporting 8B4 (putative))
- CHD7 (chromodomain helicase DNA binding protein 7)
- TSPAN4 (tetraspanin 4)
- KLHL22 (kelch like family member 22)
- CDV3 (CDV3 homolog)
- AMZ2 (archaelysin family metallopeptidase 2)
- TMEM267 (transmembrane protein 267)
- KIF2C (kinesin family member 2C)
- ETF1 (eukaryotic translation termination factor 1)
- WNT6 (Wnt family member 6)
- BAD (BCL2 associated agonist of cell death)
- LOC100508797
- GYG2 (glycogenin 2)
- ACTR5 (actin related protein 5)
- C6orf62 (chromosome 6 open reading frame 62)
- KCNK15 (potassium two pore domain channel subfamily K member 15)
- EIF4E2 (eukaryotic translation initiation factor 4E family member 2)
- ECEL1 (endothelin converting enzyme like 1)
- FBXO28 (F-box protein 28)
- AICDA (activation induced cytidine deaminase)
- PRCP (prolylcarboxypeptidase)
- ACAN (aggrecan)
- AOX1 (aldehyde oxidase 1)
- BTG3 (BTG anti-proliferation factor 3)
- PRL (prolactin)
- IL6ST (interleukin 6 cytokine family signal transducer)
- ADAM17 (ADAM metallopeptidase domain 17)
- MELK (maternal embryonic leucine zipper kinase)
- AMIGO2 (adhesion molecule with Ig like domain 2)
- BLOC1S1 (biogenesis of lysosomal organelles complex 1 subunit 1)
- ASIC2 (acid sensing ion channel subunit 2)
- CACNA1I (calcium voltage-gated channel subunit alpha1 I)
- HLTF (helicase like transcription factor)
- TIPARP (TCDD inducible poly(ADP-ribose) polymerase)
- ATP5MJ (ATP synthase membrane subunit j)
- ASPM (assembly factor for spindle microtubules)
- TP53BP1 (tumor protein p53 binding protein 1)
- COL6A2 (collagen type VI alpha 2 chain)
- BRCA2 (BRCA2 DNA repair associated)
- ATP2C1 (ATPase secretory pathway Ca2+ transporting 1)
- MYDGF (myeloid derived growth factor)
- BECN1 (beclin 1)
